Organism: Homo sapiens
Source: ChEA3 benchmark signatures
Content: genes that go up after a single transcription factor is knocked out, knocked down or overexpressed (GEO study)

Genes (420):
CALR, SF3B2, SFXN1, DNAJC5, RPL8, MT2A, ADAM9, API5, CNN2, KLHDC3, PRPF8, NCEH1, CSE1L, HM13, ACLY, GALNT1, CNOT12, RNASE12, E2F7, DCAF7, DSTN, LASP1, ITGA2, AP3D1, EPHA2,
ABR, FADS2, PHC2, SLC25A3, IL6ST, HYOU1, XPOT, HNRNPU, EFTUD2, EIF4G1, MT-ND2, HMGA2, TAGLN2, LCOR, MYC, HSPA4, TNFRSF10B, RDH11, CAVIN1, LARS1, GAPDH, NUCLEOLIN, NIBAN2, ZNF185, FNDC3B,
HSPA5, HMGA1, CLTC, THBD, SLC1A5, EIF3I, LRP10, GPX3, CD74, FTH1, FAM120A, ADAM19, S100A10, TOMM6, BNIP3L, HOOK2, SPRY4, COL4A1, CTSB, LRRC59, IER3, PRDX1, PPP2R1B, EHF, SNRNP200,
NT5E, GNAS, MCL1, ARL6IP5, EHD1, S100A11, GNS, TMBIM6, PPP2R1A, TMSB10, EPRS1, GALNT10, PTPRK, MYH9, HDLBP, MARS1, ARL6IP1, EGFR, SRPK1, STIP1, MMP14, SUCO, DDAH1, ITGB1, PPP1CA,
LDLR, BIRC3, PSMD2, FLII, NME2, HSPA8, DICER1, CALM2, NFE2L1, YWHAB, STAT3, NUCKS1, DLEC1, PTGES3, RHOA, CAPN2, GPX1, ADAM8, HDGF, CTNNA1, RNASE1, PAIP2, DNAJB6, HSPA9, CFL1,
CXCL8, SYNCRIP, SERPINH1, SLC16A3, TRIM8, AP2S1, PALM2AKAP2, DPP9, NRBP1, GIPC1, TAPBP, IRAK1, PLAU, PRRC2A, ENO1, PTPRF, ATP5F1B, COL5A1, CCT6A, NOLC1, P4HA2, TPM4, FTL, CSF1, HMGCS1,
RANGAP1, PLIN3, HPCAL1, PLXNB2, BMP2K, NCOR2, MYOF, QSOX1, LBR, KTN1, HIF1A, ITGA5, RPS2, TGFBR2, HMGCR, ANXA2, PDCD6IP, CD151, CLIC1, SARS2, ARCN1, PPIA, CEP250, EZR, G3BP2,
BIRC2, TFRC, RHOC, HSPA1B, BSG, PICALM, TGFBR1, EFHD2, MAPK6, PTX3, ECE1, ADAMTS15, ESYT1, HNRNPA2B1, FERMT2, DUSP5, VDAC1, TRIM28, ACTG1, ATP2A2, PPP2CA, ACTB, YARS1, MORF4L1, ADAM15,
ANXA1, WARS1, DHCR7, PAFAH1B1, CAPZA1, INSIG1, BNIP3, PPP1R18, HSP90AA1, S100A9, MAPK1IP1L, MORC4, ARHGAP35, PAPOLA, SEC24D, DHCR24, VIM, RNF38, TPI1, CLIC4, USP9X, SH3BGRL3, TMED10, DRAP1, MSMO1,
FUT8, PEA15, NPM1, HNRNPD, CMPK1, ARPC2, NAMPT, EIF4EBP2, ECPAS, TMBIM1, PKM, KLF6, ELOVL1, ZFP91, ANXA6, ADGRE5, NECTIN2, EIF5A, P4HB, XRCC6, SMARCA4, ABCF1, MYL6, GMFB, EIF3C,
PDIA3, PSMA6, FADS1, SLC20A1, UBE3C, TBC1D9B, ELOVL5, EIF4H, DNM2, PGK1, MKNK2, PTK2, FOSL2, HIPK3, BTN3A3, WDR1, TMED9, SEC23A, SURF4, MAPRE1, PFKP, PSMB2, PTTG1IP, STT3A, PFN1,
IARS1, SH3KBP1, SSR3, JPT1, GNAI3, ANKRD52, FLNA, CCT5, FOSL1, CYP51A1, GARS1, HOOK1, RAC2, ATP1B1, GNB1, ARF6, ABCE1, ECI2, RAN, TXNDC5, LDHB, PTPRJ, MSN, KHNYN, SQSTM1,
MLXIP, SEC24A, IFFO2, SLC6A6, DNAJA1, PDAP1, KRT8, EIF3B, ERRFI1, ASPH, CTSD, CALM3, STT3B, GNB2, TUBA1C, SSRP1, DYNC1H1, PANK3, TNFRSF1A, YME1L1, VEGFA, SERPINE1, ERO1A, CAP1, MICAL2,
MCFD2, CCN1, STC1, IARS2, PTBP3, LMNA, KRT19, PYGB, HNRNPA3, BZW1, UBE2V1, FKBP8, ATP13A3, BLTP2, GBE1, TMEM123, GFPT1, CDK6, DDIT4, H3-3B, HSP90AB1, LSS, AIDA, RTN4, SLC2A3,
EIF1, PHLDA1, YWHAE, COLGALT1, PPIF, ANXA5, FLNC, CDC42BPB, CCT3, PGM1, VCL, EIF4A1, TOP1, EIF4G2, NPC1, TNRC6A, ANTXR2, MPZL1, UBE2D3, RAD23B, SEMA4B, YWHAZ, UAP1, SEMA7A, SET,
UBC, U2AF2, SLC22A5, ARHGDIA, HNRNPC, DDX24, GALNT2, ILK, ATP2B1, PPIL1, VCP, VARS1, SMURF2, B3GNT5, FLNB, KPNA2, PGAM4, CALM1, ALG9, G6PD, PDIA4, AGO2, LAMB3, HNRNPK, ALDOA,
PPP1CB, AXL, CDC42, ATP6AP1, ITGA6, TUBB4B, YWHAG, GPX4, AP2A1, LDHA, COL4A2, CSNK1A1, GNAI2, PDIA6, PFKFB4, LGALS1, DDB1, RBFOX2, MAP1B, SNRPB

Experiment: YBX1 SIRNA MDAMB231 HUMAN GSE79586 RNASEQ UP
